CPC013 A549 24H-floxuridine-10.0
Homo sapiens, Enrichr library LINCS L1000 Chem Pert

Set type: genes differentially expressed after treatment with a drug or compound
Resource: https://clue.io/

Up-regulated or higher (75):
- RADX (RPA1 related single stranded DNA binding protein, X-linked)
- CEP83 (centrosomal protein 83)
- ASXL2 (ASXL transcriptional regulator 2)
- WASHC3 (WASH complex subunit 3)
- APOE (apolipoprotein E)
- DTX2 (deltex E3 ubiquitin ligase 2)
- CDC40 (cell division cycle 40)
- HADHA (hydroxyacyl-CoA dehydrogenase trifunctional multienzyme complex subunit alpha)
- BRD3OS (BRD3 opposite strand)
- DDB2 (damage specific DNA binding protein 2)
- CDC14B (cell division cycle 14B)
- ITPR2 (inositol 1,4,5-trisphosphate receptor type 2)
- IL16 (interleukin 16)
- OGT (O-linked N-acetylglucosamine (GlcNAc) transferase)
- DPT (dermatopontin)
- BBS4 (Bardet-Biedl syndrome 4)
- EBAG9 (estrogen receptor binding site associated antigen 9)
- FBLN1 (fibulin 1)
- TCERG1 (transcription elongation regulator 1)
- ASB4 (ankyrin repeat and SOCS box containing 4)
- HEMK1 (HemK methyltransferase 1, mitochondrial release factors N(5)-glutamine)
- NOL3 (nucleolar protein 3)
- DDIT4 (DNA damage inducible transcript 4)
- CASKIN2 (CASK interacting protein 2)
- ZSCAN32 (zinc finger and SCAN domain containing 32)
- DNASE1L1 (deoxyribonuclease 1 like 1)
- ATP2B2 (ATPase plasma membrane Ca2+ transporting 2)
- DNAI2 (dynein axonemal intermediate chain 2)
- HUNK (hormonally up-regulated Neu-associated kinase)
- ATG9A (autophagy related 9A)
- KAZN (kazrin, periplakin interacting protein)
- COPB2 (coat protein complex I subunit beta 2)
- ENPP1 (ectonucleotide pyrophosphatase/phosphodiesterase 1)
- CREB3L1 (cAMP responsive element binding protein 3 like 1)
- TBC1D1 (TBC1 domain family member 1)
- TGM2 (transglutaminase 2)
- HLA-DRA (major histocompatibility complex, class II, DR alpha)
- HUS1 (HUS1 checkpoint clamp component)
- CAPZA2 (capping actin protein of muscle Z-line subunit alpha 2)
- CD163 (CD163 molecule)
- ADRA1A (adrenoceptor alpha 1A)
- ARPC2 (actin related protein 2/3 complex subunit 2)
- CCHCR1 (coiled-coil alpha-helical rod protein 1)
- NUDT21 (nudix hydrolase 21)
- SLC5A6 (solute carrier family 5 member 6)
- ITCH (itchy E3 ubiquitin protein ligase)
- LOXL1 (lysyl oxidase like 1)
- NTRK2 (neurotrophic receptor tyrosine kinase 2)
- RASGRF1 (Ras protein specific guanine nucleotide releasing factor 1)
- ARHGAP25 (Rho GTPase activating protein 25)
- TMEM230 (transmembrane protein 230)
- MYO1F (myosin IF)
- ABHD6 (abhydrolase domain containing 6, acylglycerol lipase)
- RBMX (RNA binding motif protein X-linked)
- DDX28 (DEAD-box helicase 28)
- CCDC177 (coiled-coil domain containing 177)
- ATP6V1E1 (ATPase H+ transporting V1 subunit E1)
- FPGS (folylpolyglutamate synthase)
- CCDC92 (coiled-coil domain containing 92)
- LCN2 (lipocalin 2)
- NOSIP (nitric oxide synthase interacting protein)
- STUB1 (STIP1 homology and U-box containing protein 1)
- JAKMIP2 (janus kinase and microtubule interacting protein 2)
- ARID5B (AT-rich interaction domain 5B)
- DGCR6L (DiGeorge syndrome critical region gene 6 like)
- APMAP (adipocyte plasma membrane associated protein)
- AP1M2 (adaptor related protein complex 1 subunit mu 2)
- IL21R (interleukin 21 receptor)
- TP53 (tumor protein p53)
- NR1H2 (nuclear receptor subfamily 1 group H member 2)
- ATP2B1 (ATPase plasma membrane Ca2+ transporting 1)
- ASPN (asporin)
- TADA3 (transcriptional adaptor 3)
- UBQLN2 (ubiquilin 2)
- GNL3L (G protein nucleolar 3 like)

Down-regulated or lower (34):
- ZPBP (zona pellucida binding protein)
- POU3F2 (POU class 3 homeobox 2)
- SMNDC1 (survival motor neuron domain containing 1)
- RECK (reversion inducing cysteine rich protein with kazal motifs)
- ZNHIT6 (zinc finger HIT-type containing 6)
- DAXX (death domain associated protein)
- ZRSR2 (zinc finger CCCH-type, RNA binding motif and serine/arginine rich 2)
- ZSCAN16 (zinc finger and SCAN domain containing 16)
- SCRN1 (secernin 1)
- ZNHIT2 (zinc finger HIT-type containing 2)
- NRAS (NRAS proto-oncogene, GTPase)
- ODR4 (odr-4 GPCR localization factor homolog)
- P4HA2 (prolyl 4-hydroxylase subunit alpha 2)
- CCND2 (cyclin D2)
- ZNF783 (zinc finger protein 783)
- NPR2 (natriuretic peptide receptor 2)
- GM2A (ganglioside GM2 activator)
- EDNRB (endothelin receptor type B)
- ZSCAN12 (zinc finger and SCAN domain containing 12)
- ARHGAP15 (Rho GTPase activating protein 15)
- ASAH1 (N-acylsphingosine amidohydrolase 1)
- ZNF787 (zinc finger protein 787)
- ATP5MJ (ATP synthase membrane subunit j)
- ZNHIT3 (zinc finger HIT-type containing 3)
- ZNF79 (zinc finger protein 79)
- IL13RA1 (interleukin 13 receptor subunit alpha 1)
- KAT7 (lysine acetyltransferase 7)
- FMO2 (flavin containing dimethylaniline monoxygenase 2)
- LIMK2 (LIM domain kinase 2)
- PRY (PTPN13 like Y-linked)
- PPP2R5A (protein phosphatase 2 regulatory subunit B'alpha)
- MAU2 (MAU2 sister chromatid cohesion factor)
- SNHG20 (small nucleolar RNA host gene 20)
- ZYX (zyxin)
